Gene set: Genes Up-Regulated In Influence Of Hsp90 Inhibitor On Expression In R6/2 HD Mice GSE29681
Species: Homo sapiens
Database: Enrichr library HDSigDB Human 2021
Study: GSE29681
Set type: gene signatures collected for Huntington's disease research
Resource: https://www.hdinhd.org/

Genes (390):
ABCC5, ACR, ADGRA3, ADRM1, AHSA1, AHSA2P, ALDH18A1, ALKBH3, ANAPC16, ANGPT2, APBA3, APC2, APH1B, ARIH2, ARMCX5-GPRASP2, ARRDC4, ATAD2, ATF3, ATP5IF1, ATR, ATXN7L1, AZI2, BACH1, BAG3, BMP2K,
BRCA2, BRF2, BSDC1, BTBD19, BTF3L4, CACYBP, CALHM6, CARS2, CBX4, CBX5, CCDC117, CCDC126, CCDC127, CCDC166, CCDC77, CCDC97, CCL17, CCN1, CCNB1, CCT4, CCT5, CCT6A, CCT7, CDC42EP4, CDCA2,
CDCA3, CDK20, CDKN2A, CDKN2B, CDT1, CENPE, CENPK, CENPQ, CENPU, CHAC1, CHEK1, CHIC2, CHORDC1, CHRNB1, CIAPIN1, CKS2, CLEC14A, CLMN, CNPY4, COG2, COMMD10, COMMD2, CPPED1, CR1, CR1L,
CRADD, CRCP, CREM, CRLF2, CRYAB, CSRNP2, CUL4B, CYBC1, CYP2S1, CYS1, DAB2, DCLRE1C, DCUN1D3, DDIAS, DDX19A, DDX19B, DEDD2, DHFR, DHFR2, DISP1, DMRTC1, DMRTC1B, DNAJA1, DNAJA4, DNAJB1,
DPH7, DTWD2, EBNA1BP2, ECM2, ECT2, EDN1, EDRF1, EIF4EBP2, EIF5, EMC3, ENPP3, ENY2, EPC1, ERICH6, ERO1A, ESCO2, ESPL1, ESYT3, FAM204A, FAM219A, FAM221A, FAM76B, FASTKD4, FBN1, FGF7,
FKBP4, FLT1, FXR1, GABPB1, GADD45B, GAPDH, GAS2L3, GK5, GMEB1, GNAO1, GPRASP2, GPX7, GUCD1, GUSB, H1-2, HEATR6, HERC4, HEXIM1, HJURP, HMBS, HR, HSP90AA1, HSP90AA4P, HSP90AB1, HSP90AB3P,
HSPA1A, HSPA1B, HSPA1L, HSPA4, HSPA4L, HSPA8, HSPA9, HSPB1, HSPD1, HSPE1, HSPH1, IER3, IFITM1, IFITM2, IFITM3, ING3, INIP, INO80, INO80E, INTS12, INTS7, JUN, KAZN, KCTD18, KDM8,
KIF18A, KRR1, LENG1, LMAN2L, LPAR6, LRRC3, LRRCC1, LTBP3, LYZ, MAIP1, MAP3K7, MAT2A, MCM5, MED29, MEG8, MESP2, METTL18, MFSD1, MICU1, MIS18BP1, MKNK2, MMS22L, MORC4, MPDZ, MPG,
MRPL58, MRPS2, MRPS6, MTBP, MTF1, MTHFD2, MTHFR, MXD1, MYCT1, MYO1E, NAA16, NCSTN, NFATC2IP, NFKBID, NFYA, NIPBL, NLRX1, NMNAT1, NOL11, NOSIP, NRDE2, NT5DC1, NUCB1, NUP155, OCIAD2,
ODC1, OLFML3, OPA3, ORMDL1, OSGIN2, P4HA2, PALLD, PAPOLA, PARP3, PEX1, PHACTR2, PHLDA1, PI4K2B, PKNOX1, PLAA, PLAGL1, PLCXD1, PLIN2, PLOD1, PMAIP1, POLR1F, PPP1R15A, PRADC1, PRDM16, PRDM2,
PRKAB1, PRKAB2, PRMT3, PSMA1, PSMC2, PSMC6, PSMD1, PSMD11, PSME4, PSMF1, PSPH, PVT1, PWWP3B, RAB39A, RAD51AP1, RAD54B, RAPGEF6, RBL1, RBM34, RCE1, RDH12, RGL1, RORA, RPL13, RPL7L1,
RPRD2, RSRP1, SCAMP3, SCYL3, SEC22B, SERPINB6, SERPINH1, SESN2, SGO2, SHQ1, SIMC1, SLC19A2, SLC35C1, SLC40A1, SLC43A2, SLC5A3, SLC67A2, SLC7A5, SLU7, SMG5, SNHG5, SP2, SPOPL, SPRING1, SRD5A1,
SRD5A3, SRSF6, SRSF7, SSBP1, ST13, ST13P4, ST13P5, STAT6, STBD1, STIL, STK35, STOX1, SURF6, SWT1, SYDE1, SYNPO2, TACC1, TAF5, TAF7, TAOK3, TAX1BP3, TBL2, TCF19, TCP1, TCTA,
TEDC1, TEDC2, TENT5A, TGS1, THEM4, TIGAR, TMED8, TMEM248, TMEM33, TMEM41B, TMEM98, TMX1, TNFSF9, TOR1AIP2, TPX2, TRAF6, TRAPPC5, TRIM17, TRIM65, TRIP4, TRIP6, TTF2, TUFT1, TYW2, UACA,
UBB, UBC, UBE2B, UBL7, UBOX5, UBR2, UBXN2A, UBXN4, UMPS, USPL1, UTP23, VPS54, VWA1, XRCC2, YIF1B, YJU2, ZBED3, ZBTB39, ZFAND2A, ZFYVE27, ZMYND19, ZNF136, ZNF143, ZNF213, ZNF267,
ZNF274, ZNF318, ZNF333, ZNF335, ZNF341, ZNF398, ZNF511, ZNF518A, ZNF551, ZNF574, ZNF593, ZNF707, ZNF846, ZNF878, ZSCAN12
